Organism: Homo sapiens
Source: Enrichr library L1000 Kinase and GPCR Perturbations
Set type: genes differentially expressed after knockdown, knockout, mutation or overexpression of the named gene
Resource: https://clue.io/

Up-regulated or higher (300):
AAGAB ADAM11 ADD1 ADSS2 AGO1 AGTPBP1 ALPG AP3M2 APPL1 ARFIP1 ARHGEF1 ARHGEF38 ARL4D AVP BBS9 BMP3 BRSK2 C12orf43 C1orf116 C22orf31 C2orf42 CACNA1I CALD1 CAMK2A CAMKK2
CAMKV CARD14 CASKIN2 CBFA2T2 CBLB CCDC144A CCDC57 CCDC70 CCDC87 CCNG2 CCNT1 CD38 CD7 CDC14A CDK16 CDK5RAP2 CDKN1A CEP250 CEP63 CLDN11 CLEC11A CNPY3 COQ7 CPLX2 CREBBP
CRHR2 CRTC1 CRYGA CTDSP1 CXCR5 CYP4F11 DET1 DGCR5 DHRS2 DKFZP434A062 DLX2 DNAJB2 DNM2 DNMT3L DRC11 DRD4 DTNB DYM ECHDC3 EIF3H ENTPD4 EPCIP EPN1 ERICH1 ERN1
ESS2 EXTL1 FAM120A FAM120C FAM13A FAM153A FAM174B FAM182B FAM53B FASTKD5 FER1L4 FLCN FNTA GABPB1-IT1 GABRB3 GABRQ GALR2 GATAD2A GCKR GCNT1 GDPD2 GFI1 GFRA2 GFRA4 GGPS1
GPR107 GPR12 GPR157 GPX1 GRIN1 GRM3 GRSF1 GTPBP1 H2AX H3C12 HAND2 HDLBP HMGB3P1 HMGCR HOXC13 HPCAL4 HSD17B7 HSPB1 IDUA IFRD1 IGKC IGKV1-5 IL22 INO80B IRF3
ISG20L2 IVD JAK3 JAKMIP2 JMJD6 JRKL JUNB KCNJ5 KHDC4 KLF17P1 KLHL18 KLK14 KRIT1 KRT35 LAD1 LARP7 LGI2 LHX2 LIMA1 LIMK2 LIN7A LOC100093698 LOC647070 LRRC37BP1 LRRC59
LRRFIP1 LRRK1 LYRM9 MAEA MANBA MAP1A MAP1S MBD1 MBD2 MBTPS1 MED27 MROH7 MRPL52 MSL3 MVP MYBL1 MYBPC3 MYL12B MZF1 NAMPT NDST1 NEK7 NELFA NF1 NFYC
NLGN3 NMNAT2 NNAT NOTCH1 NPFFR1 NSD3 OPRPN OSGIN1 P2RX5 PAX7 PDE4DIP PDGFA PGLYRP1 PHF3 PHLDA3 PIM2 PIWIL2 PJA1 PLCB2 PLCH2 PLEKHA6 PLEKHA8P1 PLP2 PNPO POMT1
POR POU3F3 PPIF PPIL2 PPP1R2C PRKAA1 PRKD2 PRRC2A PSMD11 PTPRF PUM1 RABEP2 RASAL2 RAX RBBP5 RCE1 RFNG RGS7 ROM1 RP2 RPL10A RPL17 RPLP2 RPP25 RSPH6A
SBF1 SCAF11 SCAND2P SCN10A SCNN1B SCO2 SCRT1 SDHD SECISBP2 SEMA3B SERTAD2 SFSWAP SH3BP2 SH3YL1 SHMT1 SIX1 SKIC2 SLC13A4 SLC24A2 SLC35H1 SLC39A9 SLC5A2 SMARCA4 SMARCA5 SOX4
SP100 SP2 SPEF1 SPG11 SQSTM1 STAM2 STK17A STK38 SUN2 SUSD6 TBCC TBCE TBX2 TCF7 TCP1 TDG TLE1 TM4SF5 TMEM238L TMEM87A TNIP2 TRAPPC10 TRIB2 TRIM31 TRIP12
TSR1 TTPAL TUBB4A TYMP UBE3C UNKL UQCRH USP4 UTY VAMP5 VEGFA VGLL1 WASHC4 WDR45 YTHDC1 ZC3H3 ZFYVE21 ZNF14 ZNF287 ZNF3 ZNF335 ZNF668 ZNF76 ZNF787 ZZEF1

Down-regulated or lower (300):
CXXC4, IPO9, MACROH2A2, TIMM17A, H2BC13, RFC4, B3GALT1, NACA2, WNT16, ELK4, ADGRF1, STK39, COPS7B, E2F1, GCAT, NDUFS8, STAP2, FGF23, KDM4B, RANBP1, EPHA5, TUBA1B, MASP1, AP4S1, CYP20A1,
SHCBP1L, TAB2, NEDD8, CFAP68, PAPOLB, RPS18, ZNF768, KCNQ4, CCDC22, SLC17A1, MCF2L2, A1CF, CALM2, NPY2R, POLR2K, PKNOX2, PDGFB, TNNI3K, SLC2A2, H2BC17, CLDND1, CISH, USP49, PCDH11X, NRG2,
ANP32CP, SOX11, ZNF749, SLCO5A1, METTL17, BTBD2, MTRR, ALDH8A1, MAP3K14, SGF29, CDC25C, MSL1, LINC01711, RPL18, ADGRB3, OR2F2, SLC25A30, PRSS1, ELP6, SMAD6, TOMM70, PACC1, HIPK1, CHMP4A, ADRA1A,
KLF3-AS1, WRAP73, DHRS7, THPO, ZIC4, NRF1, ANAPC13, F11, LANCL1, GYG1, COLEC10, FASTKD2, P2RX4, SH3TC2, MCFD2, ZIM2, SEPTIN4, ACAP2, CFB, CDY1, BLOC1S1, FABP2, SYT5, CIB2, LOC100127886,
DCTN5, GUCA1A, GRB14, ENG, MSH4, FHL2, ANXA13, TSN, DGKE, KCNK7, TBX5, MAPKAPK5-AS1, INPP5K, CPED1, DCAF11, GPC5, RNASE4, SEMA6D, CDH9, TRPM3, RPL37, MRPS12, LINC00837, SLC18A3, RPL41,
KCNH1, RAVER2, ARSD, RPS23, SENP5, HPSE2, RACGAP1, CRYGC, PKMYT1, LOC389906, POLR2L, GTF2A2, IMPG2, RFC5, KRTAP9-9, SYT13, SSX2IP, UBA3, MLL4, TIMM23, TBKBP1, ADCY10, RNF114, ASB4, MORC1,
IFNA10, IFNAR1, POLQ, FOXE3, DIAPH2-AS1, SLC25A31, ZC3H13, C1QL1, COPE, REEP2, AGPS, SYNJ2BP, FANCA, TLR6, PYGO1, SCNN1D, MED9, HNF1A, PTTG3P, PRKAA2, LYN, POLR2I, GPR68, NEU2, GJA4,
LCAT, MTMR8, OR7A10, KIF5C, LOC1720, MGC4859, PPM1G, MYO1A, MED16, ZNF214, RRH, ANKRD7, ZNF835, PCMT1, GRM8, SCN2B, CYLC1, HSD17B11, ACP1, IFNA5, ADGRV1, PLG, MAF, ADRA1B, ATP5MC3,
SYCE1L, RIF1, STXBP2, TAS2R7, MAGEB1, YY2, IFNA14, AMELY, MIR600HG, ZFP2, TRMT61A, PVT1, RND2, OCLM, NOX3, MAGEC2, NCLN, SPO11, NAA35, MTMR7, OR5I1, P2RY10, PTTG2, SF3A3, STIL,
ACRV1, BOK, SMG6, IRX4, ADRB1, FXN, RPL39, MCM3AP, DHFR, EDN1, CBLN1, UBR7, SMG7-AS1, FLT3LG, RCAN3, PRO2012, FBXO42, CABP2, NCKIPSD, PIK3R4, SMC2, SLC5A5, TRIM17, POLR2C, PRKN,
RANGRF, CRELD2, GP6, NRBP1, RPS6KA6, ZBP1, TAS2R8, TRPC6, SLC25A1, SERPINB9, RPA2, KRT4, ANG, TNK2, TXNRD2, GAL3ST1, RPLP0, ADAM5, CADM4, G3BP2, PPP1R12A, ADAMTS7, ENOPH1, SLC15A1, CALML4,
CMC2, GAB1, SPAM1, IQCC, TAF6L, IL36G, MMS19, GFRA1, GTPBP10, PISD, ZNF343, SLC5A4, TSBP1, KIF22, ST8SIA2, SCN5A, MACF1, CELA3A, AKAP6, CTNND1, PLGRKT, WT1-AS, LBR, GPR50, OR3A2

Gene set: OPN5 knockdown 96h PC3
